BRD-K92571446_WZ-3105_BT20_3_h_0.04_um
Homo sapiens, Harmonizome dataset LINCS L1000 CMAP Signatures of Differentially Expressed Genes for Small Molecules

Set type: small molecule perturbation
Association: gene-small molecule associations by differential expression of gene following small molecule perturbation
Measurement: gene expression by L1000 assay

Increased expression (28):
- ANXA1 (annexin A1)
- ATP1B1 (ATPase Na+/K+ transporting subunit beta 1)
- BCHE (butyrylcholinesterase)
- CDK5R1 (cyclin dependent kinase 5 regulatory subunit 1)
- EIF1AY (eukaryotic translation initiation factor 1A Y-linked)
- FKBP11 (FKBP prolyl isomerase 11)
- HSPA1A (heat shock protein family A (Hsp70) member 1A)
- HSPA8 (heat shock protein family A (Hsp70) member 8)
- HSPB8 (heat shock protein family B (small) member 8)
- MYBL1 (MYB proto-oncogene like 1)
- NEFL (neurofilament light chain)
- NR2F2 (nuclear receptor subfamily 2 group F member 2)
- OSBPL8 (oxysterol binding protein like 8)
- PACSIN2 (protein kinase C and casein kinase substrate in neurons 2)
- PCDH9 (protocadherin 9)
- PEG10 (paternally expressed 10)
- PLK2 (polo like kinase 2)
- RGS2 (regulator of G protein signaling 2)
- SERPINA3 (serpin family A member 3)
- SERPINE2 (serpin family E member 2)
- SIK1 (salt inducible kinase 1)
- SOX9 (SRY-box transcription factor 9)
- TBL1X (transducin beta like 1 X-linked)
- TFPI2 (tissue factor pathway inhibitor 2)
- TMEM158 (transmembrane protein 158)
- TSPAN8 (tetraspanin 8)
- TUBB2B (tubulin beta 2B class IIb)
- WIF1 (Wnt inhibitory factor 1)

Decreased expression (27):
- ANXA3 (annexin A3)
- CA2 (carbonic anhydrase 2)
- CCNB1IP1 (cyclin B1 interacting protein 1)
- CEACAM6 (CEA cell adhesion molecule 6)
- CEMIP (cell migration inducing hyaluronidase 1)
- CHN1 (chimerin 1)
- CIAPIN1 (cytokine induced apoptosis inhibitor 1)
- CRABP2 (cellular retinoic acid binding protein 2)
- CTSH (cathepsin H)
- CYP4B1 (cytochrome P450 family 4 subfamily B member 1)
- EMX2 (empty spiracles homeobox 2)
- ESRP1 (epithelial splicing regulatory protein 1)
- FGFR2 (fibroblast growth factor receptor 2)
- LIMCH1 (LIM and calponin homology domains 1)
- LOXL2 (lysyl oxidase like 2)
- MAP7 (microtubule associated protein 7)
- MFAP5 (microfibril associated protein 5)
- PUF60 (poly(U) binding splicing factor 60)
- RPA3 (replication protein A3)
- S100A8 (S100 calcium binding protein A8)
- S100A9 (S100 calcium binding protein A9)
- SCNN1A (sodium channel epithelial 1 subunit alpha)
- SFTPB (surfactant protein B)
- SLC25A14 (solute carrier family 25 member 14)
- TMSB15A (thymosin beta 15A)
- TNS3 (tensin 3)
- TSPAN3 (tetraspanin 3)
